Set: CPC006 A673 6H-bx-795-10.0
Species: Homo sapiens
Database: Enrichr library LINCS L1000 Chem Pert
Set type: genes differentially expressed after treatment with a drug or compound
Resource: https://clue.io/

Up-regulated or higher (55):
- AAGAB (alpha and gamma adaptin binding protein)
- ACE2 (angiotensin converting enzyme 2)
- ADH5 (alcohol dehydrogenase 5 (class III), chi polypeptide)
- AFF1 (ALF transcription elongation factor 1)
- ANK2 (ankyrin 2)
- AOX1 (aldehyde oxidase 1)
- ATN1 (atrophin 1)
- ATP6V1F (ATPase H+ transporting V1 subunit F)
- AZI2 (5-azacytidine induced 2)
- BLNK (B cell linker)
- BLOC1S1 (biogenesis of lysosomal organelles complex 1 subunit 1)
- BUB1B (BUB1 mitotic checkpoint serine/threonine kinase B)
- CACYBP (calcyclin binding protein)
- CALY (calcyon neuron specific vesicular protein)
- CASP10 (caspase 10)
- CBLB (Cbl proto-oncogene B)
- CCNB1 (cyclin B1)
- CDC42 (cell division cycle 42)
- CDKN2A (cyclin dependent kinase inhibitor 2A)
- CHM (CHM Rab escort protein)
- CMPK1 (cytidine/uridine monophosphate kinase 1)
- CPNE3 (copine 3)
- DDX19A (DEAD-box helicase 19A)
- DICER1 (dicer 1, ribonuclease III)
- DLEC1 (DLEC1 cilia and flagella associated protein)
- DNAJC4 (DnaJ heat shock protein family (Hsp40) member C4)
- DOK4 (docking protein 4)
- ECE2 (endothelin converting enzyme 2)
- ETS2 (ETS proto-oncogene 2, transcription factor)
- FBXO21 (F-box protein 21)
- FOXM1 (forkhead box M1)
- GCLC (glutamate-cysteine ligase catalytic subunit)
- GOLGA2 (golgin A2)
- GYS1 (glycogen synthase 1)
- HACD3 (3-hydroxyacyl-CoA dehydratase 3)
- HADHA (hydroxyacyl-CoA dehydrogenase trifunctional multienzyme complex subunit alpha)
- HESX1 (HESX homeobox 1)
- HIGD1B (HIG1 hypoxia inducible domain family member 1B)
- IL16 (interleukin 16)
- INPP5K (inositol polyphosphate-5-phosphatase K)
- ITGA2B (integrin subunit alpha 2b)
- KARS1 (lysyl-tRNA synthetase 1)
- KLF3-AS1 (KLF3 antisense RNA 1)
- KNG1 (kininogen 1)
- MOG (myelin oligodendrocyte glycoprotein)
- NMT1 (N-myristoyltransferase 1)
- NRF1 (nuclear respiratory factor 1)
- P2RY13 (purinergic receptor P2Y13)
- PGRMC1 (progesterone receptor membrane component 1)
- PLXND1 (plexin D1)
- PRKD3 (protein kinase D3)
- PXMP2 (peroxisomal membrane protein 2)
- SEC61A2 (SEC61 translocon subunit alpha 2)
- SNTB2 (syntrophin beta 2)
- STAMBP (STAM binding protein)

Down-regulated or lower (85):
- CD46 (CD46 molecule)
- TRIB1 (tribbles pseudokinase 1)
- EYA2 (EYA transcriptional coactivator and phosphatase 2)
- CDC45 (cell division cycle 45)
- HTR2C (5-hydroxytryptamine receptor 2C)
- ZPBP (zona pellucida binding protein)
- ZNF783 (zinc finger protein 783)
- HBB (hemoglobin subunit beta)
- ZYX (zyxin)
- RREB1 (ras responsive element binding protein 1)
- WASHC4 (WASH complex subunit 4)
- GPX1 (glutathione peroxidase 1)
- COG7 (component of oligomeric golgi complex 7)
- NR4A1 (nuclear receptor subfamily 4 group A member 1)
- ACAA1 (acetyl-CoA acyltransferase 1)
- FOXC2 (forkhead box C2)
- NALF1 (NALCN channel auxiliary factor 1)
- ZNF93 (zinc finger protein 93)
- BRD3OS (BRD3 opposite strand)
- TCF20 (transcription factor 20)
- BPESC1 (blepharophimosis, epicanthus inversus and ptosis candidate 1)
- ZNF79 (zinc finger protein 79)
- PHGDH (phosphoglycerate dehydrogenase)
- OTOF (otoferlin)
- MBD2 (methyl-CpG binding domain protein 2)
- LHFPL6 (LHFPL tetraspan subfamily member 6)
- ADRB3 (adrenoceptor beta 3)
- CAD (carbamoyl-phosphate synthetase 2, aspartate transcarbamylase, and dihydroorotase)
- DNAJC24 (DnaJ heat shock protein family (Hsp40) member C24)
- IRF1 (interferon regulatory factor 1)
- ABHD2 (abhydrolase domain containing 2, acylglycerol lipase)
- DAXX (death domain associated protein)
- ZNHIT1 (zinc finger HIT-type containing 1)
- ZSCAN16 (zinc finger and SCAN domain containing 16)
- REEP4 (receptor accessory protein 4)
- AMACR (alpha-methylacyl-CoA racemase)
- ZZEF1 (zinc finger ZZ-type and EF-hand domain containing 1)
- FSHB (follicle stimulating hormone subunit beta)
- ZRSR2 (zinc finger CCCH-type, RNA binding motif and serine/arginine rich 2)
- FAM149B1 (family with sequence similarity 149 member B1)
- AOAH (acyloxyacyl hydrolase)
- RPA1 (replication protein A1)
- POLR1HASP (POLR1H antisense, pseudogene)
- SPDL1 (spindle apparatus coiled-coil protein 1)
- CDK1 (cyclin dependent kinase 1)
- IGHM (immunoglobulin heavy constant mu)
- ZNHIT6 (zinc finger HIT-type containing 6)
- IL1B (interleukin 1 beta)
- ZNRF4 (zinc and ring finger 4)
- SH3BP5 (SH3 domain binding protein 5)
- ASIC2 (acid sensing ion channel subunit 2)
- ZP2 (zona pellucida glycoprotein 2)
- ZNF839 (zinc finger protein 839)
- ZNF84 (zinc finger protein 84)
- BICD2 (BICD cargo adaptor 2)
- CORIN (corin, serine peptidase)
- ZNHIT2 (zinc finger HIT-type containing 2)
- DBI (diazepam binding inhibitor, acyl-CoA binding protein)
- SRC (SRC proto-oncogene, non-receptor tyrosine kinase)
- PPIL2 (peptidylprolyl isomerase like 2)
- HSPH1 (heat shock protein family H (Hsp110) member 1)
- LOX (lysyl oxidase)
- AVEN (apoptosis and caspase activation inhibitor)
- C6orf62 (chromosome 6 open reading frame 62)
- HTR3A (5-hydroxytryptamine receptor 3A)
- SERPINB13 (serpin family B member 13)
- COPZ1 (coat protein complex I subunit zeta 1)
- NPEPL1 (aminopeptidase like 1)
- GART (phosphoribosylglycinamide formyltransferase, phosphoribosylglycinamide synthetase, phosphoribosylaminoimidazole synthetase)
- LRP3 (LDL receptor related protein 3)
- ALG12 (ALG12 alpha-1,6-mannosyltransferase)
- UBR5 (ubiquitin protein ligase E3 component n-recognin 5)
- APBA1 (amyloid beta precursor protein binding family A member 1)
- COMMD8 (COMM domain containing 8)
- IREB2 (iron responsive element binding protein 2)
- COMT (catechol-O-methyltransferase)
- MELK (maternal embryonic leucine zipper kinase)
- DBH (dopamine beta-hydroxylase)
- OXCT1 (3-oxoacid CoA-transferase 1)
- PKLR (pyruvate kinase L/R)
- ZSCAN12 (zinc finger and SCAN domain containing 12)
- LSM14A (LSM14A mRNA processing body assembly factor)
- ZNHIT3 (zinc finger HIT-type containing 3)
- TSPAN3 (tetraspanin 3)
- DNAJB5 (DnaJ heat shock protein family (Hsp40) member B5)
